Organism: Homo sapiens
Source: Enrichr library L1000 Kinase and GPCR Perturbations
Set type: genes differentially expressed after knockdown, knockout, mutation or overexpression of the named gene
Resource: https://clue.io/

Up-regulated or higher (300):
ASIC2, MRPS18A, TXNIP, RAC1, ZNF778, SIL1, PCDH11X, VPS28, G6PC2, INSRR, CRACDL, BFSP2, OSGEP, GNAT1, UPK2, GABRG3, DNAJC17, FARS2, RARS1, MAP2K2, ANKRD26, DRC4, PTPA, SCYL3, CDADC1,
GDI1, SLC39A9, RPL37A, IGSF9B, TMEM208, MRS2, NCDN, ASB8, KCNQ3, ATP6V1B1, GPR162, STON1, TM9SF4, AP3S1, TMEM186, TNIP3, NEUROD6, EIF4E2, STAT5A, TASP1, GH2, GGPS1, NGDN, TMEM115, JAK3,
FBXL18, PLXNB2, DAP3, OSBPL10, CIITA, SLC10A2, TBX10, IARS1, CMTR1, KLRG1, MIA3, GHRHR, C5AR1, PLPPR1, GON4L, CSTB, PF4V1, ESS2, SLC35E1, TTLL5, TMC5, IFNA7, PDXDC1, CUL4A, TAB1,
UPF3A, NOP14-AS1, TRMU, ZBTB22, PDE4A, SLC35A1, SYT5, LOC155060, RALGDS, MKRN1, LPCAT4, HPCA, MGC2752, OR12D2, UBTD1, ARPC5, PPP3R1, PDE8B, GBX1, SSR2, HBBP1, KCNJ4, RPL14, PDHX, KLHL22,
CRLF2, DOT1L, PRAMEF12, TPI1, ECSIT, HAUS7, ATG101, RXFP3, COX5A, ADAMTS12, PRKCI, HNRNPK, TASL, EFNB1, GNB1L, HPS6, PRPH2, COL17A1, MAP2K7, NTNG1, RAD1, ELK4, USP22, TRIP11, LMO2,
ZBTB7C, ATP5F1D, DISC1, LILRA5, PDCD10, PCDHB17P, CD2BP2, H4C7, TMEM187, MIER2, RPUSD2, TRIM21, RTF1, EIF4G1, UBE2L3, CHST4, FILIP1L, TCP10L, LDOC1, CD80, DIAPH2-AS1, SMURF1, LOC100507619, OR2F1, FDXR,
OPRK1, MAST2, NR1H2, ZNF408, MRPL40, SERPINA3, AP1G2, NR0B2, SERPINE1, RAD54L2, LZTS1, IL36R, NAA40, PRAMEF11, MAPKAPK5-AS1, NPFF, CDS2, PRAMEF10, MC1R, THPO, PAK5, ZKSCAN3, OCM2, COPB2, MYH7,
TSPAN8, SAMD4A, KIF5C, CCL25, RSU1, NDUFV2, BOLA1, RUSC2, KDSR, MOGS, CCDC33, CDK5, NR2F6, MECP2, RBX1, ZNF355P, ASAP3, LOC100272228, CEBPZ, HUS1, DESI1, TF, CRYBB2, TTC22, ACTR5,
RAP1GAP, RCVRN, MC3R, IVD, FASTKD3, ART1, COPS4, P2RY4, PTPRU, SDF2L1, CACNA1H, SH2B2, FDPS, ACO2, MED20, MTRF1L, ZC3H7B, ERC1, SNX10, MCHR1, SCAI, SGK1, H3-4, EFNB3, BRIX1,
HLA-DRB6, PAK4, CNIH1, TMEM8B, H2BC21, INHA, APOL6, IL2RG, S100A5, ZNF580, PCDHA5, TMEM74B, APEH, KLHDC2, POU4F2, OR7C1, LOC100134713, PPP1R14B, ITSN1, TRHR, GRIK5, MUM1, CLP1, DLL3, WHRN,
PPP1R37, LOC92249, UBFD1, CYSLTR1, SPIN2A, SIGLEC9, CHAT, ZNF205-AS1, TTC38, HAMP, GNRH2, SHH, KCND2, MTNR1A, DGCR2, HNRNPDL, C19orf73, SRF, ALPK1, NOP10, GPR39, TMEM267, CBLB, HOXB8, IAPP,
CRAT, OR2B2, FKBP4, CRTAC1, OR10H3, TRADD, MED22, CD22, FAM90A1, MASP1, DIMT1, ZBTB18, SMAD3, EIF5A, LY6G6E, FSTL4, ABCF2, PTPN9, MAGOH2P, ZKSCAN5, OXCT1, SRP14, NEIL1, HTR3B, PLA2G1B

Down-regulated or lower (300):
IDH1, RND3, PIDD1, RAD51AP1, PRKN, TMEM238L, CCDC9, KRT19P2, SEL1L, RAB3IL1, SFRP5, LRPPRC, LSM3, RASGRP2, PLD2, ZWINT, ABCA12, COX10, ZNF385D, DMWD, MRPL13, PUF60, KCNAB2, PFKFB3, CRNKL1,
RRP1B, RPS12, LGALSL, NPHP4, TET3, PELI2, CELSR3, BMPR2, C11orf16, HAPLN2, TAF15, SP3, LOC100131510, LOC202181, RAN, DAPK3, XRCC5, VIM, IKZF4, TLK1, WDR43, ELOVL1, SRSF1, WAS, RNF126,
IER3, SCGB1D2, BMPR1B, MGC4859, PLA2G3, LAMA4, PAK2, UTP20, PDGFRB, TCF15, CBARP, CCDC85B, PDE6G, KREMEN2, LOC100129648, PGAP6, CFAP74, GJA1, OCRL, NPTX2, MAB21L4, CAV1, AURKAIP1, ZMYM3, TOP3A,
NPAS1, LMX1B, ATP5ME, TIMP1, DHX57, UBN1, PLEKHA5, OR1A1, GABRD, TBXAS1, RUVBL2, PRKY, APBA1, ASRGL1, HYI, COA4, PADI3, NDUFA9, ANGPTL8, SSTR1, CEBPB, MIIP, KRT23, SRSF7, DYRK1A,
AMIGO2, F11R, RABL3, SMCP, PDE3B, PAPSS2, ITSN2, PEG10, SPTBN1, NIF3L1, PCSK2, ZNF696, SLC25A37, FKBP5, NCBP1, SMC3, PTGES3, ABL2, TOP2A, COX8A, DZIP1, LOC399904, LGMN, ROBO4, SLC7A5,
EIF4G2, SRSF3, HEG1, KRT81, KDM3A, MNMIP1, SPTB, VAC14, NME1, CTLA4, TIA1, KCNS1, LHX5, MTOR, TMEM209, CYP4F3, MID1, CHST11, TUBGCP5, UBA6, NPAT, NARS2, KIR2DS1, GTF2A1, CACTIN,
PROCR, CEACAM21, CKAP5, GLRX5, ORC2, LOC254896, CYTH1, EN2, PNMA8A, TBKBP1, PNPLA2, BCL2, ENPP1, TIMM23, DIO2, POMT1, SRRM1, CCDC93, SCGB2A1, ZNF282, CREB1, MEP1A, NBPF10, CLCC1, ITGB5,
KLHL27, ULK2, HLCS, EIF4EBP2, ADM, RNF141, IL22RA1, TIMELESS, STRA6, SMO, PAAF1, GFM1, CENPS, P2RY6, RPL39, PEPD, CTAG2, UCHL1, PPL, ACVR1B, IGL, NACA2, MDM4, SLC38A1, NUP205,
BRIP1, ABCA7, ATP6AP1, HNF1B, GRM4, CCNT2, SLC35B1, KPNA5, PFN1, SDC1, VPS26C, CT55, RPS4Y1, ATP8A2, TSPAN3, OSM, PLSCR4, GJC2, TYMS, ARL2, CAMK2A, BRWD1, FBN1, SOAT2, BCORL1,
BAZ2A, STOML2, HCFC1, SNRNP200, AVL9, USP39, ZBTB40, SLC25A40, GRAP2, OXA1L, PPIB, ACSBG2, CCT5, ARHGAP10, SYNJ2, TBL1Y, OXSR1, SLC35F2, ANXA7, PDIA2, STT3A, ACADVL, NEK1, ABHD10, RBBP4,
DPYSL4, EEF1A2, DDX47, BDKRB2, RASGRF1, HP1BP3, ANXA2, MEX3C, SYNE1, TRIM37, STARD8, ADAP1, CHST8, KIF18A, KCNA6, SPIN1, SON, TLR6, IQGAP1, SYT1, UBASH3A, BMP6, AKR1B1, SEPHS1, EWSR1,
ENOPH1, SELE, SPAG8, SCGN, CDK18, PLK4, MAX, METTL16, EMSY, ABCC6, DPYSL2, BUB1, RGCC, TBC1D22B, TRAPPC3, PTAFR, PTPN14, TUBA3C, MRE11, MAP6D1, PRM2, PC, SLC2A1, GAA, NID2

Gene list: MRGPRX1 knockdown 96h A549
